Organism: Homo sapiens
Source: Enrichr library LINCS L1000 Chem Pert
Set type: genes differentially expressed after treatment with a drug or compound
Resource: https://clue.io/

Up-regulated or higher (45):
- PTGDR (prostaglandin D2 receptor)
- PRKCI (protein kinase C iota)
- MPP3 (MAGUK p55 scaffold protein 3)
- FOXM1 (forkhead box M1)
- PTPRF (protein tyrosine phosphatase receptor type F)
- MARS1 (methionyl-tRNA synthetase 1)
- UBR7 (ubiquitin protein ligase E3 component n-recognin 7)
- SYNRG (synergin gamma)
- COPS8 (COP9 signalosome subunit 8)
- BAZ2A (bromodomain adjacent to zinc finger domain 2A)
- ATXN10 (ataxin 10)
- P2RY13 (purinergic receptor P2Y13)
- ABCE1 (ATP binding cassette subfamily E member 1)
- PLPP1 (phospholipid phosphatase 1)
- PRLH (prolactin releasing hormone)
- PPFIBP2 (PPFIB scaffold protein 2)
- CCDC91 (coiled-coil domain containing 91)
- KLHL26 (kelch like family member 26)
- IFNA14 (interferon alpha 14)
- LGR4 (leucine rich repeat containing G protein-coupled receptor 4)
- ATP6V0A1 (ATPase H+ transporting V0 subunit a1)
- IFI44L (interferon induced protein 44 like)
- AKAP13 (A-kinase anchoring protein 13)
- IFT81 (intraflagellar transport 81)
- TM9SF1 (transmembrane 9 superfamily member 1)
- HEMK1 (HemK methyltransferase 1, mitochondrial release factors N(5)-glutamine)
- LMX1B (LIM homeobox transcription factor 1 beta)
- PRR16 (proline rich 16)
- TM6SF1 (transmembrane 6 superfamily member 1)
- NPM1 (nucleophosmin 1)
- KCNJ16 (potassium inwardly rectifying channel subfamily J member 16)
- NTRK2 (neurotrophic receptor tyrosine kinase 2)
- STK38 (serine/threonine kinase 38)
- MDN1 (midasin AAA ATPase 1)
- HMBS (hydroxymethylbilane synthase)
- KPNB1 (karyopherin subunit beta 1)
- BRD3OS (BRD3 opposite strand)
- HSPA13 (heat shock protein family A (Hsp70) member 13)
- RELB (RELB proto-oncogene, NF-kB subunit)
- OR10J1 (olfactory receptor family 10 subfamily J member 1)
- DICER1 (dicer 1, ribonuclease III)
- KCNK7 (potassium two pore domain channel subfamily K member 7)
- ALOX5AP (arachidonate 5-lipoxygenase activating protein)
- ZNF365 (zinc finger protein 365)
- IER3IP1 (immediate early response 3 interacting protein 1)

Down-regulated or lower (30):
AAK1, ABCA5, ACTL8, ADGRB1, AKR1C1, ALDH5A1, ATF4, BAHD1, BCAT1, BHMT, C6orf62, CA14, CCNC, CD47, CIB2, DHRS2, DICER1, DNTTIP2, EIF4B, ELK4, ERBB3, MAST2, PLEKHJ1, PLP2, PLSCR1,
REX1BD, SPDL1, TIMELESS, WASHC3, YJU2

Gene list: CPC005 A549 24H-linopirdine dihydrochloride-10.0
